Organism: Mus musculus
Source: Enrichr library SysMyo Muscle Gene Sets
Set type: genes differentially expressed in disease samples or models against controls
Resource: http://sys-myo.rhcloud.com/

Up-regulated or higher (104):
- Mrc1 (mannose receptor, C type 1)
- Cks1b (CDC28 protein kinase 1b)
- Nab1 (Ngfi-A binding protein 1)
- Lgmn (legumain)
- Cd302 (CD302 antigen)
- Xpa (xeroderma pigmentosum, complementation group A)
- Rnase4 (ribonuclease, RNase A family 4)
- Gm9794 (predicted pseudogene 9794)
- Tnfrsf1a (tumor necrosis factor receptor superfamily, member 1a)
- Tgfb2 (transforming growth factor, beta 2)
- Dcn (decorin)
- S100a6 (S100 calcium binding protein A6 (calcyclin))
- Pmp22 (peripheral myelin protein 22)
- Adam9 (ADAM metallopeptidase domain 9)
- Man2a2 (mannosidase 2, alpha 2)
- Psmc6 (proteasome (prosome, macropain) 26S subunit, ATPase, 6)
- Snord22 (small nucleolar RNA, C/D box 22)
- Zfas1 (zinc finger, NFX1-type containing 1, antisense RNA 1)
- H3f3b (H3.3 histone B)
- Mpz (myelin protein zero)
- Brd2 (bromodomain containing 2)
- Akr1a1 (aldo-keto reductase family 1, member A1)
- Ppib (peptidylprolyl isomerase B)
- Gucd1 (guanylyl cyclase domain containing 1)
- Ddx46 (DEAD box helicase 46)
- BC005537 (cDNA sequence BC005537)
- Tulp4 (TUB like protein 4)
- LHFP
- Cd9 (CD9 antigen)
- Rragc (Ras-related GTP binding C)
- Eif5 (eukaryotic translation initiation factor 5)
- Wtap (WT1 associating protein)
- Ccnl1 (cyclin L1)
- Mt2 (metallothionein 2)
- Lrp1 (low density lipoprotein receptor-related protein 1)
- Reep5 (receptor accessory protein 5)
- Chrnb1 (cholinergic receptor nicotinic beta 1 subunit)
- Serpina3n (serine (or cysteine) peptidase inhibitor, clade A, member 3N)
- Ptp4a2 (protein tyrosine phosphatase 4a2)
- Wfdc17 (WAP four-disulfide core domain 17)
- Bmper (BMP-binding endothelial regulator)
- Rpl4 (ribosomal protein L4)
- Myo5a (myosin VA)
- Ms4a6d (membrane-spanning 4-domains, subfamily A, member 6D)
- Ing2 (inhibitor of growth family, member 2)
- Lbp (lipopolysaccharide binding protein)
- Tut7 (terminal uridylyl transferase 7)
- Lgals3 (lectin, galactose binding, soluble 3)
- Adm (adrenomedullin)
- Lox (lysyl oxidase)
- Mustn1 (musculoskeletal, embryonic nuclear protein 1)
- Arpc2 (actin related protein 2/3 complex, subunit 2)
- Nrbp2 (nuclear receptor binding protein 2)
- Cfap36 (cilia and flagella associated protein 36)
- Gprc5b (G protein-coupled receptor, family C, group 5, member B)
- Junb (jun B proto-oncogene, AP-1 transcription factor subunit)
- Scn3b (sodium channel, voltage-gated, type III, beta)
- Cog6 (component of oligomeric golgi complex 6)
- Atp1b3 (ATPase, Na+/K+ transporting, beta 3 polypeptide)
- Cd68 (CD68 antigen)
- Tprg1l (transformation related protein 63 regulated 1 like)
- Fkbp2 (FK506 binding protein 2)
- Igfbp7 (insulin-like growth factor binding protein 7)
- Ccp110 (centriolar coiled coil protein 110)
- Snhg8 (small nucleolar RNA host gene 8)
- Nherf1 (NHERF family PDZ scaffold protein 1)
- Spg21 (SPG21, maspardin)
- Plcb4 (phospholipase C, beta 4)
- Tspan4 (tetraspanin 4)
- Slc36a4 (solute carrier family 36 (proton/amino acid symporter), member 4)
- Hp (haptoglobin)
- Ccl8 (C-C motif chemokine ligand 8)
- Serpinb1a (serine (or cysteine) peptidase inhibitor, clade B, member 1a)
- Zfp90 (zinc finger protein 90)
- Dab2 (disabled 2, mitogen-responsive phosphoprotein)
- Rdh10 (retinol dehydrogenase 10 (all-trans))
- Anxa4 (annexin A4)
- Cadm4 (cell adhesion molecule 4)
- Zranb1 (zinc finger, RAN-binding domain containing 1)
- Ier3 (immediate early response 3)
- Vps37a (vacuolar protein sorting 37A)
- Ahnak (AHNAK nucleoprotein)
- Pros1 (protein S (alpha))
- Eif1a (eukaryotic translation initiation factor 1A)
- Inmt (indolethylamine N-methyltransferase)
- F13a1 (coagulation factor XIII, A1 subunit)
- Impdh2-ps (inosine monophosphate dehydrogenase 2, pseudogene)
- Tmem184c (transmembrane protein 184C)
- Slc6a6 (solute carrier family 6 (neurotransmitter transporter, taurine), member 6)
- Ctla2b (cytotoxic T lymphocyte-associated protein 2 beta)
- Cd300lb (CD300 molecule like family member B)
- Fcgr3 (Fc receptor, IgG, low affinity III)
- Pf4 (platelet factor 4)
- Apod (apolipoprotein D)
- Rbms1 (RNA binding motif, single stranded interacting protein 1)
- Slit3 (slit guidance ligand 3)
- Snord104 (small nucleolar RNA, C/D box 104)
- Resf1 (retroelement silencing factor 1)
- Itga7 (integrin alpha 7)
- Nras (Nras proto-oncogene, GTPase)
- Ano6 (anoctamin 6)
- Ift74 (intraflagellar transport 74)
- Slc26a2 (solute carrier family 26 (sulfate transporter), member 2)
- Ccl6 (C-C motif chemokine ligand 6)

Gene set: MGS1203 Murine age8wk gastroc casting immobilized d14 v contralateral control GSE25908
Study: GSE25908
